krt7 21596846 megakaryocyte progenitor bone marrow lof mouse gpl6105 gse24969
Mus musculus, Enrichr library TF-LOF Expression from GEO

Study: GSE24969
Set type: genes differentially expressed after knockdown, knockout, mutation or overexpression of the named gene
Resource: http://www.ncbi.nlm.nih.gov/geo/

Up-regulated or higher (459):
1700030N03Rik 1810062O18Rik 4930455G09Rik 4930519G04Rik 4930563M21Rik 4933427G23Rik 8030474K03Rik 9130024F11Rik A130086G11Rik A630072M18Rik A730049H05Rik A830035A12Rik A930017M01Rik Abcc10 Abcc5 Abhd17b Abhd17c Acss1 Acss2 Adam29 Adap1 Add3 Adgrd1 Adig Aebp1
Afap1l1 AI480653 Aifm2 Akt2 Aldh1a7 Alox5 Amdhd2 Ankrd53 Ankrd60 Apmap Aqp1 Arap2 Arfip1 Arhgap29 Arid1b Arid3a Arid3b Arl5a Armc3 Arrdc4 Asah1 Ascc2 Atp13a3 Atp6v0d2 Atp6v1h
Atrnl1 B430202K04RIK Babam2 Bbs7 BC026590 BC053749 BC057022 Bcas3 Bckdha Bcl11a Bcl2 Bcl2l1 Bid Bsg Btf3l4 Calhm2 Carhsp1 Carns1 Castor1 Cbx8 Ccdc126 Ccdc160 Ccdc18 Ccndbp1 Ccr7
Cd244a Cd59a Cd63 Cd69 Cd72 Cdc14b Cdca5 Cdh13 Cdh23 Cdkn1a Cep85 Chchd10 Chd7 Chlsn Chrm4 Chrna5 Chst1 Cldn12 Clec2d Clec4d Clvs1 Cmtm3 Cnpy4 Col18a1 Col2a1
Colgalt1 Cort Cpz Cryab Csnk2a2ip Cst7 Scp2 Ctsw Cuta Cxcr4 Cyfip2 Cyp3a57 Cysltr1 Czib D930048N14Rik Dbx1 Dclre1c Ddt Ddx25 Ddx59 Deaf1 Defa4 Defa5 Dgcr2 Dhrs3
Dio2 Diras2 Dlx5 Dnai1 Dnajc21 Dok3 Dus4l Dusp1 Dusp4 Dyrk1a E130308A19Rik Ebf1 Echdc2 Eef2k Eid1 Eif4ebp1 Elmod2 Elp2 Emid1 Emilin2 Enpp2 Eras Esam Esr1 Fbxl18
Fbxl19 Fbxo31 Fcer1g Fcgr2b Fcho1 Fhl1 Fkbp11 Flywch2 Foxp1 Gadd45gip1 Galm Gata2 Gbx2 Gchfr Gdap1 Git2 Gjc2 Gli1 Gltp Cycs GM7963 Gnat3 Gng13 Gpi1 Grb10
Grhl1 Grn Gsx1 Gucy1a1 Gzmf Heatr5a Hes6 Heyl Higd2a Hk2 Hmgcs2 Hmmr Hmox1 Homer2 Hoxb13 Hoxb5 Hoxd11 Hsd3b2 Hspa5 Hycc1 Hyi Iffo1 Ifi205 Ifne Ift88
Igdcc4 Igfals Il10rb Il15 Il18r1 Il6ra Ing4 Inpp4a Ints5 Irak1bp1 Irak3 Irf1 Isoc2a Itgb3bp Itih5 Jazf1 Kansl1 Kcnc1 Kcnma1 Kif3b Kif5c Klf16 Klhl36 Krt24 Krt88
Laptm4a Laptm5 Lat Lbx1 Leo1 Lin9 Litaf LOC433428 Lpar3 Lrp10 Ltbp1 Ltc4s Ltv1 Ly6e Ly6f Lyl1 Lypd6 Macrod2 Maea Matk Mccc1os Mdn1 Megf10 Mepe Mfge8
Mib1 Micall2 Mllt3 Mocos Mpzl1 Mrgprb5 Mta2 Mta3 Mtap Mterf3 Mtrex Myadml2 Myh11 Myo18b Myo6 Mysm1 Naa60 NAT6 Ncstn Ndel1 Nedd9 Neto1 Neurl3 Nfkbid Nfu1
Nipal3 Noct Npc1 Nrros Nrxn3 Nt5m Ntng2 Ntrk2 Nudt18 Or10a3m Or13a22 Or14c41 Or2g25 Or4a39 Or5k14 Or5l14 Or8g51 Or8k17 Or9a4 Orm1 Osgepl1 Oxr1 Pacsin3 Parp6 Pde10a
Pde3a Pdlim1 Pdzk1ip1 Pex19 Pgr Phactr1 Phykpl Pkdcc Pkib Pla2g10 Plac8l1 Plekhg5 Plxnc1 Pnkd Pnn Polr2c Ppp1cc Ppp1r8 Prelp Prickle3 Prkar2a Prkcg Prorp Prr13 Prss27
Prss56 Psmb9 Psmc3 Ptges3l Ptpa Ptpn7 Rab11a Rab21 Rab27a Rab38 Rab44 Radil Rassf2 Rbbp4 Rbm14 Rbms3 Rcor2 Rgs12 Rgs19 Rigi Rnd2 Rnf152 Rnf187 Rpain Rpl13a
Rtl6 Rundc3b S1pr2 Saa4 Sack1h Sbspon Scaper Scarf2 Scrt1 Selp Serpina3b Serpinb1a Serpinb9g Serpine2 Sfrp1 Sgsm1 Sh3bp5l Slc10a2 Slc14a1 Slc27a1 Slc2a3 Slc35d1 Slc35f4 Slc38a3 Slc4a7
Slc5a9 Slc66a1 Slc6a13 Slc7a2 Slc7a7 Slco4a1 Snrnp35 Snx30 Sord Spata3 Spns3 Sppl2a Sprr2b Srgap3 Srm Srp19 Srsf3 Stat3 Stt3a Stx6 Syncrip Sytl1 Tamalin Tas1r1 Tax1bp3
Tbxa2r Tceanc2 Tedc1 Teddm1a Tek Tent5b Tent5c Tex38 Thbs4 Thrb Tigd5 Timd5 Tle1 Tle3 Tmbim4 Tmem138 Tmem169 Tmem181a Tmem184c Tmem201 Tmem255b Tmem68 Tmprss3 Tmx4 Tnfrsf18
Tpcn1 Tpcn2 Traf1 Trappc9 Trat1 Tsc22d3 Tspyl3 Ttc22 Ttc39d Ugt2b38 Usp20 Usp40 Vcf2 Vgf Vipr2 Virma Vmac Vmn1r203 Vmn2r7 Vsig2 Wdr18 Wwc2 Xpo7 Ythdc2 Yy2
Zc3h14 Zcchc24 Zfp12 Zfp213 Zfp276 Zfp386 Zfp599 Zfp827 Zgrf1
